Organism: Homo sapiens
Source: Harmonizome dataset GEO Signatures of Differentially Expressed Genes for Viral Infections
Set type: virus perturbation
Association: gene-virus associations by differential expression of gene following viral infection
Measurement: gene expression by microarray

Increased expression (300):
CAPG, DTNBP1, LAMB3, CDC34, ADAMTS7, CDK1, DUT, PSPH, CCNH, CDCA2, CKS1B, ADAT2, ERAP1, VRK1, CCNE1, TAL2, NEB, GAD2, TIMELESS, LGMN, PPM1G, ERI1, CA13, MRPL54, BRIP1,
LRR1, SKA1, HDDC2, LACTB, TACC3, PAOX, KNTC1, TMEM209, KIRREL3, PRSS46P, E2F1, LDHA, HROB, FAAP24, ATF6, SMC2, PSME3IP1, CTRC, CDK7, LSM1, GAS2L3, PSMA5, AK2, MRPL2, PKIB,
PARP10, CIAO2A, H1-2, HELLS, LOC100506944, NEMP1, WHR1, WASHC5, CENPP, LCN12, CCNA1, COA5, RAD54B, TICRR, HK1, DHFR, NASP, TANK, PPIL1, SGO2, UHRF1, FUCA1, TTC39B, POLA1, CENPM,
XRCC2, TMEM126A, LOXL4, NUF2, ARAP1, CDK6, F10, XPNPEP1, CENPI, RAD51, YKT6, MASTL, UBE2L3, DCAF13, BORA, SYNJ1, MMP14, KIF20B, TUBB2B, SPC24, CENPH, NANS, PRPF38A, LIN9, ORC6,
PBK, NCAPG2, GUF1, SLA, ARL6IP4, FIGNL1, MCM8, MRPS18C, HMBS, CSTB, FFAR2, PRIM2, POLE2, MGAT4A, THOC7, MRPL21, ETV6, PTH1R, PRELID1, DCTPP1, ABCC4, KATNB1, OLA1, FAIM, CHST6,
SYNGR4, SNX8, HOXD13, TPX2, QPCTL, NEDD1, GTSE1, PSMD14, AURKB, SPC25, DPEP2, TUBE1, NSD2, GOSR1, C17orf75, CKAP2, RGS16, ATM, TNFRSF1B, PTPN1, AP2S1, ORC1, TMEM37, PLA2G7, DUSP10,
PSRC1, NLN, TYMS, CREB3, MZT1, AFP, UBASH3B, RAN, GEN1, ESCO2, TAMM41, S1PR2, ATMIN, OIP5, PRMT2IP, ARPC2, RAP2B, GUSB, CEP350, PDGFRL, SUZ12, EXT1, BNIP2, LYSET, DTL,
ERCC6L, ODF2, AICDA, IL17RA, VMA12, MCTS1, SPATA24, MVP, AUNIP, TBCD, SNAP29, CHEK1, SLBP, NDUFS4, TIPIN, KPNA3, ATAD2, CCL1, CCDC86, POLH, CD84, NKAP, TMX3, GCH1, KBTBD12,
CHAF1A, PLXNB2, MAD2L1, PRSS56, RWDD2B, RFC3, TES, PHF7, NSL1, WDR41, PRC1, SMC6, GAPDH, ASXL1, MMADHC, YIPF6, MYD88, NMD3, MED10, CENPW, ENO1, KNL1, DCUN1D5, EXO1, GINS2,
TOP2A, PCYT1B, ZNF367, FANCD2, USP19, NVL, POLD3, TIMM22, DDA1, KIF14, PGK1, ERLIN2, HSD17B12, GOSR2, BAX, ERI2, MRPL11, TBC1D20, CDC6, TPMT, DENND1B, CDT1, POC1A, TROAP, MIS18A,
GGCT, LHFPL2, SUV39H2, CCNB1, EFHD2, DEPDC1, ATG5, CLEC5A, PSMA7, KHDRBS1, PTGER2, NOS2, DRD4, C1orf74, CCDC32, THG1L, CIAPIN1, TTK, PDCD10, CDC45, TOR2A, CCNG1, HAO1, FJX1, KIF23,
STARD5, TPM3, MMS22L, IQGAP3, PRDX4, ISG20L2, GLIPR2, MYBL2, TNFRSF11A, TBC1D2B, TOMM20, LGALS3, EPX, BOLL, FXYD5, SUSD6, RIPK1, FIRRM, PPP6C, DNAAF2, ACP3, TPH2, ABTB2, SNRPA1, DCP2

Decreased expression (300):
NECTIN3, AKTIP, OSBPL5, PLEKHB1, ICA1, SYNJ2BP, DNAAF9, STARD10, AKAP5, CHST7, SON, COQ2, STMN2, SWAP70, GIGYF1, CYP4B1, STOX2, RIT1, RREB1, CECR2, TSPAN7, PEX13, CCNL2, IDS, GGT5,
SEMA6A, GSTM5, SYNRG, ASGR2, CAB39L, KMT5B, FHIP2A, CBFA2T3, ARAP2, SLC25A17, RTN1, UBE2V2, RBBP9, KLHL13, ECHDC1, ZNF236, SEC31B, SVIP, RPL7, MECOM, SLC25A23, DCTN4, EDNRB, MGLL, SQOR,
RNPEPL1, FBXO36, ERBB3, VEZF1, MPP4, BAG2, KLHDC2, OPA1, ZNF608, DCAF11, LOC100129361, COA3, CRB1, CDKL5, ZNF22, EPHX3, MGST1, C7orf25, SWT1, GULP1, SH3BP5, LAPTM4B, TIE1, NEK9, UBE2H,
AMOT, RAPGEF3, TBC1D8, GLT8D1, PTK2, SLC30A9, PTPN3, PHACTR2, SRR, FAM161A, SAMD12, HFE, AKR7A2, PRRG2, MOB3B, ZNF426, TSPAN9, STK33, KDM4C, VSIG2, NDUFB2, PRICKLE3, SHROOM1, ATG4C, OTC,
CDC42BPB, PREPL, ENDOG, LIMD1, POLR3GL, TMEM64, RAB11FIP3, PKIA, ZNF148, LRRK2, TRAK1, CHCHD10, AMACR, GET1, ZSWIM9, TRMO, PPP6R3, PGM2L1, PITHD1, MID1IP1, MINDY2, EPHB4, SPEF1, ARHGEF15, DIAPH1,
MSRA, RBM12B, ZNF12, NR2C1, IKZF5, DENND2C, NHLRC2, NDRG3, CCDC150, ZNF638, GSE1, ACE2, CGNL1, PDZD2, NIPBL, ARHGEF10, BCLAF3, ZMYM6, CAV1, PRKCE, CPN1, CSGALNACT2, ZBTB20, TRPC1, TRPM4,
DDX17, RTN3, LATS2, ZNF354B, VTI1B, HERC1, XKR6, HEPACAM, SCRIB, LYSMD1, NBEA, SPR, EGFLAM, RASGEF1A, LDAF1, GPATCH8, RAB14, SLC16A7, LTBP4, MACROD1, PIR, TPPP, TAF1A, ZNF385B, PIK3R2,
PARD6G, FAM162A, MME, ATG13, DSTN, KANK3, CSNK1E, GSTM1, RBBP6, SCRN3, DBI, CIMIP2C, LRP4, C1orf115, TMX4, TPRG1L, ZMYND11, WDFY3, ATP11A, TSPAN2, TBX3, FBXO10, TTC3, CLEC1A, C5orf22,
AGAP3, DENND5B, BAZ2A, ACAD11, ITSN1, KRR1, ZKSCAN3, NR2F2, USP54, HIGD2A, ST6GALNAC6, SHISA7, NAV2, RAMP1, NOTCH3, UBE2B, GPRASP1, ZNF449, MYCBP2, DMD, CPSF6, LUC7L2, NUDT11, EPS15, PCYT2,
OSBPL6, THAP1, SRCIN1, SVIL, ZNF318, TTC34, ATP2B2, STXBP4, GNAQ, TSPAN1, SNX21, GID4, FBXO30, HYDIN, CTNNA1, CFAP65, ITGB4, SSBP3, TSC2, IGF1R, UQCC4, RAB33B, FXYD1, ZKSCAN2, C17orf58,
ZNF704, HSD17B4, CLDN3, ING2, ADGRA3, FGD5, PANK1, SOX6, SMURF2, IMPACT, PATJ, RUSF1, KIFC2, CYP2S1, HEXIM1, CARD10, FBH1, ARHGEF11, MYO9A, SERPINB6, LBX2, RIC3, OTUB2, BPTF, SYNE2,
SOWAHA, ARMH4, GPLD1, PPM1L, MYO5B, TSACC, TM2D2, APP, PGM5, USP24, TNXB, PDZD11, ARHGEF25, NIPAL2, DNAJA4, RGMA, SEC14L4, PRSS36, MAGIX, GRHL2, ZNF780A, MAPK3, HSD17B11, KCNC3, CYP39A1

Gene set: SARS-CoV MA15_Day7-PFU-10^5_None_GSE50000
Study: GSE50000
Link: http://www.ncbi.nlm.nih.gov/geo/query/acc.cgi?acc=GSE50000
